Gene list: AZD1390_NCI-H596
Species: Homo sapiens
Database: Harmonizome dataset Tahoe Therapeutics Tahoe 100M Perturbation Atlas
Description: AZD1390 perturbation in NCI-H596 cell line (Tahoe Therapeutics)
Set type: drug perturbation
Association: gene-drug perturbation associations by differential expression of gene following drug perturbation
Measurement: gene expression by RNA-seq

Increased expression (100):
EEF2, CEACAM5, TBC1D22A, FTL, SMYD3, ASPH, MYO1E, LPP, TTC17, ESYT2, TANC2, ROBO2, IGF1R, PRRC2C, PARD3, PDE10A, TMSB10, ACTG1, NPAS2, ENO1, RPS25, PLEC, RPS4X, FRMD5, RPL4,
EGFR, ANXA2, RACK1, PABPC1, IMMP2L, NACA, MYOF, RPS14, VCL, ZBTB20, AHNAK, LOC112694756, SLC2A1, GPC6, DOCK5, ITGA2, CDK6, SERPINE1, CEMIP, TPM4, ANKIB1, HSP90AA1, SAMD4A, ABTB2, SH3D19,
NDRG1, BACE2, CD109, FAT1, GPRC5A, P4HA1, MAML2, RPL31, RPLP2, AAK1, NF1, EMP1, SMURF1, UBE2D3, ANO6, ADAM10, TPT1, VEGFA, ERBIN, DOCK4, GRIK5, DYNC1H1, USP9X, EXT1, PLOD2,
RPS19, AKAP9, SLC5A3, RPS17, SND1, MBNL1, GNPDA1, CDH11, NCOR1, SMG1, TTC3, RPL26, USP36, NUFIP2, DENND1A, RPL3, SPTBN1, NPM1, SETD5, BRD2, INTS6, RPL11, SMG6, LIMCH1, RERE

Decreased expression (100):
HSPA5, VIM, LAMA4, CD55, HSP90AB1, HSP90B1, NKD1, HNRNPA2B1, SPAG9, SEC31A, RB1CC1, MMAB, ITGB1, RSF1, GARS1, CXCL8, SMC5, LMAN1, ELL2, GFPT1, ARID2, P4HB, CLTC, PIBF1, JARID2,
HUWE1, NIPBL, CALU, PTMA, PDE8A, PDLIM5, MFF, RCOR1, MBD5, FBXW7, LPGAT1, ZFC3H1, KDM6A, MYO10, SLTM, ERO1A, SBF2, ZFAND3, RORA, PHLDA1, TPM3, SIK3, FNDC3B, DCBLD2, KDM3A,
DSCAM, FNDC3A, AKAP13, MT2A, ALCAM, DDX1, AFF4, EIF4G3, ARIH1, CDK13, GOLGB1, ZMYND8, RPS8, KTN1, PITPNC1, CTBP2, RPL15, TXNRD1, VMP1, HNRNPC, PSD3, RAB7A, RTN4, MAP4, ASH1L,
NAP1L1, STC1, MKLN1, USP3, HERC4, IGFBP3, RBPJ, CD2AP, PDE4D, KMT2C, PKM, RBM25, RBM39, ZMYM2, MYH9, YWHAZ, PTK2, CANX, SQSTM1, PRELID2, NAMPT, FAM13A, RPLP0, CAMTA1, NAV2
